Organism: Homo sapiens
Source: Harmonizome dataset Tahoe Therapeutics Tahoe 100M Perturbation Atlas
Set type: drug perturbation
Association: gene-drug perturbation associations by differential expression of gene following drug perturbation
Measurement: gene expression by RNA-seq

Increased expression (100):
- IMMP2L (inner mitochondrial membrane peptidase subunit 2)
- PCLO (piccolo presynaptic cytomatrix protein)
- COL11A1 (collagen type XI alpha 1 chain)
- HDAC9 (histone deacetylase 9)
- SEMA3C (semaphorin 3C)
- CDH6 (cadherin 6)
- ADGRL2 (adhesion G protein-coupled receptor L2)
- MYH9 (myosin heavy chain 9)
- PCDH9 (protocadherin 9)
- SYT1 (synaptotagmin 1)
- PHF3 (PHD finger protein 3)
- PABPC1 (poly(A) binding protein cytoplasmic 1)
- FN1 (fibronectin 1)
- SLC38A2 (solute carrier family 38 member 2)
- THBS1 (thrombospondin 1)
- MT2A (metallothionein 2A)
- NTM (neurotrimin)
- ARHGAP24 (Rho GTPase activating protein 24)
- TMSB4X (thymosin beta 4 X-linked)
- ANKRD33B (ankyrin repeat domain 33B)
- DOCK5 (dedicator of cytokinesis 5)
- CTNNA2 (catenin alpha 2)
- SOX5 (SRY-box transcription factor 5)
- PCDH7 (protocadherin 7)
- DST (dystonin)
- LAMC1 (laminin subunit gamma 1)
- RPS27A (ribosomal protein S27a)
- PDE4D (phosphodiesterase 4D)
- CDC42BPA (CDC42 binding protein kinase alpha)
- SRRM2 (serine/arginine repetitive matrix 2)
- EP300 (EP300 lysine acetyltransferase)
- BBX (BBX high mobility group box domain containing)
- PRKDC (protein kinase, DNA-activated, catalytic subunit)
- HS3ST5 (heparan sulfate-glucosamine 3-sulfotransferase 5)
- ENO1 (enolase 1)
- IVNS1ABP (influenza virus NS1A binding protein)
- LRRC4C (leucine rich repeat containing 4C)
- APP (amyloid beta precursor protein)
- HYOU1 (hypoxia up-regulated 1)
- TTC28 (tetratricopeptide repeat domain 28)
- COL5A2 (collagen type V alpha 2 chain)
- RPL37 (ribosomal protein L37)
- MBD5 (methyl-CpG binding domain protein 5)
- TENM2 (teneurin transmembrane protein 2)
- HCN1 (hyperpolarization activated cyclic nucleotide gated potassium channel 1)
- CDH10 (cadherin 10)
- IGF2BP2 (insulin like growth factor 2 mRNA binding protein 2)
- STAT1 (signal transducer and activator of transcription 1)
- RERE (arginine-glutamic acid dipeptide repeats)
- USP24 (ubiquitin specific peptidase 24)
- GPC3 (glypican 3)
- GALNTL6 (polypeptide N-acetylgalactosaminyltransferase like 6)
- NRIP1 (nuclear receptor interacting protein 1)
- COTL1 (coactosin like F-actin binding protein 1)
- IGF1R (insulin like growth factor 1 receptor)
- RFPL4B (ret finger protein like 4B)
- NFIB (nuclear factor I B)
- COL3A1 (collagen type III alpha 1 chain)
- SMG1 (SMG1 nonsense mediated mRNA decay associated PI3K related kinase)
- ZEB2 (zinc finger E-box binding homeobox 2)
- TCF7L2 (transcription factor 7 like 2)
- IGF2BP3 (insulin like growth factor 2 mRNA binding protein 3)
- BABAM2 (BRISC and BRCA1 A complex member 2)
- DDX5 (DEAD-box helicase 5)
- OGA (O-GlcNAcase)
- RPL31 (ribosomal protein L31)
- EHMT1 (euchromatic histone lysine methyltransferase 1)
- CORO1C (coronin 1C)
- PDLIM5 (PDZ and LIM domain 5)
- NT5C2 (5'-nucleotidase, cytosolic II)
- NPM1 (nucleophosmin 1)
- SUPT5H (SPT5 homolog, DSIF elongation factor subunit)
- MYH10 (myosin heavy chain 10)
- WDPCP (WD repeat containing planar cell polarity effector)
- ADNP (activity dependent neuroprotector homeobox)
- HECTD1 (HECT domain E3 ubiquitin protein ligase 1)
- ADGRV1 (adhesion G protein-coupled receptor V1)
- ZNFX1 (zinc finger NFX1-type containing 1)
- RPS15A (ribosomal protein S15a)
- DDX1 (DEAD-box helicase 1)
- TRAK1 (trafficking kinesin protein 1)
- HSP90AB1 (heat shock protein 90 alpha family class B member 1)
- GPHN (gephyrin)
- DYNC1H1 (dynein cytoplasmic 1 heavy chain 1)
- USP25 (ubiquitin specific peptidase 25)
- CXCL8 (C-X-C motif chemokine ligand 8)
- ARL6IP1 (ARL6 interacting reticulophagy regulator 1)
- FIGN (fidgetin, microtubule severing factor)
- UPP1 (uridine phosphorylase 1)
- TXNRD1 (thioredoxin reductase 1)
- BRWD3 (bromodomain and WD repeat domain containing 3)
- SRSF4 (serine and arginine rich splicing factor 4)
- RNF13 (ring finger protein 13)
- APLP2 (amyloid beta precursor like protein 2)
- NUP214 (nucleoporin 214)
- TGFB2 (transforming growth factor beta 2)
- ZBTB20 (zinc finger and BTB domain containing 20)
- EPB41 (erythrocyte membrane protein band 4.1)
- TENM3 (teneurin transmembrane protein 3)
- TFDP2 (transcription factor Dp-2)

Decreased expression (100):
TSC22D2, ATP5F1B, STRN3, PFN1, PPDPF, KDM5B, PGAP1, NFKBIA, MARCKS, BAZ2A, NIPBL, PUM1, SRP54, NOP58, SLC2A3, ZFAND3, MKI67, HSPD1, PRTG, COL1A2, UBE2K, CADM2, CKAP2, GARS1, POTEF,
PHIP, ELF2, G2E3, KMT2E, THOC2, MEF2A, ZC3H15, HSPB1, SMARCA1, RPS8, IQGAP1, DCUN1D4, MTF2, ERBIN, RPLP1, BTG3, CENPF, GAPDH, FIP1L1, CCDC88A, RDX, SMC3, CNRIP1, RYBP, ARHGAP15,
OLA1, GNB1, GNAS, PARD3B, RBM25, CITED2, ZFPM2, ASTN2, TMSB10, ZBTB35, ZFC3H1, KHDRBS1, YBX1, DYNC1I2, COPA, ACSL3, HECTD4, PEG10, UBA6, GLG1, GLS2, DENND4C, RAD51B, RPL5, PSMA6,
UBB, TOR1AIP2, BRDT, POLR2B, RPL35A, FBXO11, MIB1, NUCKS1, GOLGA4, GOLPH3, TNPO3, FNDC3B, TMBIM6, TBL1X, SBNO1, YWHAQ, PAICS, SMCHD1, SNX3, APBB2, HNRNPDL, ADGRG6, SLC38A9, PER1, SUPT16H

Gene set: Minodronic acid_NCI-H661
Minodronic acid perturbation in NCI-H661 cell line (Tahoe Therapeutics)
